Organism: Homo sapiens
Source: Enrichr library LINCS L1000 Chem Pert
Set type: genes differentially expressed after treatment with a drug or compound
Resource: https://clue.io/

Up-regulated or higher (140):
AAK1, ADAMTS7, ADH5, ADRA1A, AGPAT1, AHCYL2, AKR1C3, ALCAM, ALMS1, AMACR, AMZ2, AOX1, APAF1, APBB2, APLNR, APLP1, APOE, AQP4, ASRGL1, ATP6V0A2, ATP6V1F, AURKA, BAX, BHMT2, BLTP1,
BMAL1, BNIP3, C6orf120, C6orf47, CACNA1D, CACNA1F, CCDC144A, CCNA1, CD8B, CDS2, CFH, CHCHD7, CHIT1, CHRDL1, COL18A1, COL1A1, COPS8, COPZ2, CPNE6, CRH, CTSS, DCTN5, DCUN1D4, DDX52, DHRS12,
DIPK2B, DKC1, DMTN, DNAH3, DRD1, DST, DTNB, EBP, ELOC, ESR1, ETAA1, ETF1, FRMPD1, FUT1, FZD1, GADD45A, GAL, GAR1, GHR, GNA14, GNAI3, GOLGA1, GORASP2, GPD2, GRN,
GTF2H2B, GUCY1B1, HAB1, HNRNPH2, HSPH1, HTR5A, HUS1, IGHM, IL16, IL17RC, ITGA10, ITGB4, ITPK1, ITSN1, KAT2B, KCNA2, KCNH6, KCNQ1, KDM4C, KIF18B, KIR3DL1, LAMB4, LAP3, LST1, MCOLN1,
MELK, MTERF3, NAXD, NFIB, NOTCH1, NPHP4, NPTN, NR0B1, NR0B2, NR4A3, NRG1, NUDCD3, OPRM1, PLCB3, PLEKHH3, PLS1, PMAIP1, PROS1, PRY, PSMF1, RASA1, RETREG2, RHOV, SLC26A1, SPIDR,
SYNRG, TAF7L, TAF9B, TCP10L3, TEDC2, TGFBR2, TGM2, TMEM97, TMT1A, TRIM2, UBE2C, VCAM1, WASHC3, WSB1, ZNF586

Down-regulated or lower (103):
- MYL9 (myosin light chain 9)
- RNPS1 (RNA binding protein with serine rich domain 1)
- ATP2C1 (ATPase secretory pathway Ca2+ transporting 1)
- RPN1 (ribophorin I)
- HAVCR1 (hepatitis A virus cellular receptor 1)
- TUBB6 (tubulin beta 6 class V)
- HHEX (hematopoietically expressed homeobox)
- CBLB (Cbl proto-oncogene B)
- RFX5 (regulatory factor X5)
- FGA (fibrinogen alpha chain)
- ADCY2 (adenylate cyclase 2)
- ARHGEF40 (Rho guanine nucleotide exchange factor 40)
- GABRA5 (gamma-aminobutyric acid type A receptor subunit alpha5)
- DAXX (death domain associated protein)
- CEP57 (centrosomal protein 57)
- ZNF83 (zinc finger protein 83)
- ARHGAP25 (Rho GTPase activating protein 25)
- ATP6V0E1 (ATPase H+ transporting V0 subunit e1)
- METRN (meteorin, glial cell differentiation regulator)
- DMAC2L (distal membrane arm assembly component 2 like)
- DDX3X (DEAD-box helicase 3 X-linked)
- NPR2 (natriuretic peptide receptor 2)
- PCM1 (pericentriolar material 1)
- HLA-DMA (major histocompatibility complex, class II, DM alpha)
- LINC01565 (long independently transcribed non-coding RNA 1565)
- ALX3 (ALX homeobox 3)
- L1CAM (L1 cell adhesion molecule)
- B4GALT7 (beta-1,4-galactosyltransferase 7)
- TMCO1 (transmembrane and coiled-coil domains 1)
- C3 (complement C3)
- NUS1P3 (NUS1 pseudogene 3)
- BRD4 (bromodomain containing 4)
- GMIP (GEM interacting protein)
- DOCK6 (dedicator of cytokinesis 6)
- NOSIP (nitric oxide synthase interacting protein)
- GABRR2 (gamma-aminobutyric acid type A receptor subunit rho2)
- PTPN1 (protein tyrosine phosphatase non-receptor type 1)
- TP53BP1 (tumor protein p53 binding protein 1)
- FHL2 (four and a half LIM domains 2)
- CCHCR1 (coiled-coil alpha-helical rod protein 1)
- ELK4 (ETS transcription factor ELK4)
- GGCX (gamma-glutamyl carboxylase)
- ACTR2 (actin related protein 2)
- BOP1 (BOP1 ribosomal biogenesis factor)
- CISD1 (CDGSH iron sulfur domain 1)
- RAC2 (Rac family small GTPase 2)
- TOP2A (DNA topoisomerase II alpha)
- AASDHPPT (aminoadipate-semialdehyde dehydrogenase-phosphopantetheinyl transferase)
- KCNH2 (potassium voltage-gated channel subfamily H member 2)
- MAPKAPK2 (MAPK activated protein kinase 2)
- OXA1L (OXA1L mitochondrial inner membrane insertase)
- NQO2 (N-ribosyldihydronicotinamide:quinone dehydrogenase 2)
- MST1R (macrophage stimulating 1 receptor)
- RFC2 (replication factor C subunit 2)
- EIF4A1 (eukaryotic translation initiation factor 4A1)
- FOXI1 (forkhead box I1)
- TCERG1 (transcription elongation regulator 1)
- CHD8 (chromodomain helicase DNA binding protein 8)
- BLK (BLK proto-oncogene, Src family tyrosine kinase)
- KBTBD2 (kelch repeat and BTB domain containing 2)
- DKK3 (dickkopf Wnt signaling pathway inhibitor 3)
- KNG1 (kininogen 1)
- EIF4G1 (eukaryotic translation initiation factor 4 gamma 1)
- JMJD6 (jumonji domain containing 6, arginine demethylase and lysine hydroxylase)
- CD52 (CD52 molecule)
- BCLAF1 (BCL2 associated transcription factor 1)
- DSCR4 (Down syndrome critical region 4)
- MNAT1 (MNAT1 component of CDK activating kinase)
- ZNF821 (zinc finger protein 821)
- RBPMS (RNA binding protein, mRNA processing factor)
- DTNA (dystrobrevin alpha)
- GET1 (guided entry of tail-anchored proteins factor 1)
- LYRM1 (LYR motif containing 1)
- FDFT1 (farnesyl-diphosphate farnesyltransferase 1)
- IFNA14 (interferon alpha 14)
- GNPDA1 (glucosamine-6-phosphate deaminase 1)
- ANK2 (ankyrin 2)
- CD28 (CD28 molecule)
- BLZF1 (basic leucine zipper nuclear factor 1)
- BAHCC1 (BAH domain and coiled-coil containing 1)
- PNMA2 (PNMA family member 2)
- INF2 (inverted formin 2)
- SH3BP5 (SH3 domain binding protein 5)
- ANO10 (anoctamin 10)
- BBS4 (Bardet-Biedl syndrome 4)
- HROB (homologous recombination factor with OB-fold)
- CAMSAP1 (calmodulin regulated spectrin associated protein 1)
- RECK (reversion inducing cysteine rich protein with kazal motifs)
- BCR (BCR activator of RhoGEF and GTPase)
- CXCR4 (C-X-C motif chemokine receptor 4)
- ASGR1 (asialoglycoprotein receptor 1)
- NALF2 (NALCN channel auxiliary factor 2)
- CRHR1 (corticotropin releasing hormone receptor 1)
- CYTH2 (cytohesin 2)
- CROCC (ciliary rootlet coiled-coil, rootletin)
- CDH18 (cadherin 18)
- ARL3 (ARF like GTPase 3)
- BABAM2 (BRISC and BRCA1 A complex member 2)
- NUSAP1 (nucleolar and spindle associated protein 1)
- CHD7 (chromodomain helicase DNA binding protein 7)
- FAM149B1 (family with sequence similarity 149 member B1)
- CD7 (CD7 molecule)
- DHX34 (DExH-box helicase 34)

Gene set: CPC005 HA1E 6H-trichostatin a-10.0
